Organism: Homo sapiens
Source: Enrichr library LINCS L1000 Chem Pert
Set type: genes differentially expressed after treatment with a drug or compound
Resource: https://clue.io/

Up-regulated or higher (57):
KIF5C, ZXDB, STX1A, ADH5, ERG, ASAP2, CEP72, GLP2R, EPOR, SLC14A2, ZNF862, TRAPPC3, JPT2, TAX1BP1, ZNF821, CDH3, ABCA5, HSPH1, OXA1L, ASRGL1, DYNC1LI2, APBA1, DLEC1, CYP51A1, ZNHIT2,
CFAP68, FAIM, ZXDC, SIRT3, HNF4G, C1orf35, SPAG7, CCR9, ARIH1, HSD17B11, REEP5, UTP14A, CEP76, LAP3, CCL25, HDAC6, IGHM, BMP10, SLC5A6, CAPN10, CARMIL1, ZWILCH, CASP1, DMWD, CACNG4,
ZWINT, SLC27A3, CA4, CACNG5, WASHC3, GSTM1, SMNDC1

Down-regulated or lower (24):
- ADGRB1 (adhesion G protein-coupled receptor B1)
- AGGF1 (angiogenic factor with G-patch and FHA domains 1)
- ANAPC5 (anaphase promoting complex subunit 5)
- ARL6IP4 (ARF like GTPase 6 interacting protein 4)
- ARTN (artemin)
- ATF7IP (activating transcription factor 7 interacting protein)
- BAHD1 (bromo adjacent homology domain containing 1)
- BMP7 (bone morphogenetic protein 7)
- CASKIN2 (CASK interacting protein 2)
- CCND3 (cyclin D3)
- CHST3 (carbohydrate sulfotransferase 3)
- CRYZ (crystallin zeta)
- CSGALNACT2 (chondroitin sulfate N-acetylgalactosaminyltransferase 2)
- DAXX (death domain associated protein)
- ENOPH1 (enolase-phosphatase 1)
- ERG (ETS transcription factor ERG)
- GNAT1 (G protein subunit alpha transducin 1)
- PLXNA1 (plexin A1)
- PSMD2 (proteasome 26S subunit ubiquitin receptor, non-ATPase 2)
- RNMT (RNA guanine-7 methyltransferase)
- RPL31 (ribosomal protein L31)
- SLC22A1 (solute carrier family 22 member 1)
- SSTR3 (somatostatin receptor 3)
- STAT3 (signal transducer and activator of transcription 3)

Gene list: CPC006 HEPG2 6H-pf 750-80.0
